Gene set: 16,16-dimethylprostaglandin E2-6597
Species: Homo sapiens
Database: Harmonizome dataset CMAP Signatures of Differentially Expressed Genes for Small Molecules
Set type: small molecule perturbation
Association: gene-small molecule associations by differential expression of gene following small molecule perturbation
Measurement: gene expression by microarray

Increased expression (100):
ADGRE5, APP, AR, ARL4C, ARTN, ARVCF, BMP1, CABIN1, CD82, CDC42BPA, CHRNE, CLEC11A, COL6A1, CYLD, DGKE, DHX34, DMAC2L, DMTN, DNAJA4, DOK1, ESRRA, FBLN1, FBXW11, FGFR4, FKBP1A,
FOLR1, GABRB2, GFPT2, GNAZ, GOSR2, GPR87, HLA-G, HLCS, HOXD11, HYI, IL4R, IRAK4, ITGA2, ITGA5, JUN, KCNH2, LIG3, LRP6, MAPK7, MED22, MMP19, MUC5B, MYH14, MYL4, NCAPH2,
NOP16, NSUN6, NUP160, NUS1P3, PAPOLG, PAQR3, PDK2, PGGT1B, PICK1, PIM2, PLA2G6, PLAGL1, PMS2P2, PPP1R9A, PPP2R2B, PPP4R4, PPP5C, QKI, RCAN3, RFTN1, ROBO1, ROCK2, RPL23AP32, RPL35A, RSPH14,
SEC24A, SEMA3B, SENP5, SH3BP1, SIRAL2, SIRT3, SLC25A16, SLC25A17, SLC25A37, SOX9, SPTBN1, SS18, SUGP1, SYNE3, TCTN1, TMEM161A, TNFAIP2, TOR4A, TRMU, UNC93B1, WDR25, WDR48, XAB2, XYLT2, ZNF205

Decreased expression (94):
ABCA7, AGMAT, AKR1B1, AMT, APH1A, ATG2A, BMERB1, BST2, C5AR1, CACNA1H, CAPN15, CATSPERZ, CCP110, CD53, CDC42EP1, CDKN2AIP, CEACAM4, CFD, CLCN2, CLCN6, CLSPN, CLSTN2, COPG2IT1, CRISP2, CRLF2,
CYP20A1, DBNDD1, DGKG, DUSP13B, DYRK3, ELOVL4, EPB41L5, ERI3, F3, FAM169A, GBP2, GDAP2, GID4, GSTA4, GSTT4, GTF2A1, GUSBP3, H2AC18, HINFP, HIRA, IFI6, ITGA3, KCTD7, KLF2, KLF7,
LIN7A, LINC03124, LYPD1, LZTR1, MAP3K20, MEFV, MRNIP, MUC3B, MYO19, NXPE3, OAS3, OBSCN, PCBP4, PEX26, PLAAT4, PLEKHA6, POPDC3, PPP1R3C, PUS7L, RFNG, RGS19, RHBG, RNF122, SAYSD1, SLC12A8,
SLC25A40, STK16, THNSL2, TMEM230, TMLHE, TNKS2, TRMT44, UBQLN4, USB1, VIM, VIPR1, ZBTB38, ZBTB44, ZCWPW1, ZMAT5, ZNF639, ZNF701, ZNF74, ZNF76
